Organism: Mus musculus
Source: Enrichr library Gene Perturbations from GEO
Set type: genes differentially expressed after knockdown, knockout, mutation or overexpression of the named gene
Resource: http://www.ncbi.nlm.nih.gov/geo/

Up-regulated or higher (307):
Cox6a1 Erp29 LOC100503055 C1qbp Myog Plin2 Atp5f1d Rps8 Lgmn Niban2 Stab1 Tomm34 Dab2 Uba1 Pttg1 Actc1 Ndufa13 Rps14 Anxa11 Ap1b1 Hax1 Hexa Larp1 Lcp1 Vasp
Ptpn6 Rps27rt Pld4 Slc38a1 Eif5a Prdx1 Acta2 Hacd4 Gm5526 Cd74 Plxnb2 Hba-a2 B2m Rpl37a Ninj1 Ccnl1 Plekho2 BC094435 Mboat2 Nrp2 Plac9 Zeb2 Saa3 Tuba1b Psmd2
Limd2 Rpl10a Pkm Selenot Laptm5 Fcer1g Slc3a2 Apex1 Bex1 Cbr2 Psmb2 Hmga1b Arg1 C3ar1 Mtx1 Tuba4a Vamp3 Atp6v0c Chrng Lamtor1 Fen1 Psap Fau Stx7 Clta
Gm16374 Stmn1 Dnajc8 Ccnd1 Tuba1a Ppp1r14b Samhd1 Cstb Sft2d1 Pgd Ifngr1 Rps18-ps6 LOC100504949 Npc2 Trim28 Akr1a1 Arrb2 Aprt Ppp2r1a Arhgdia C1qc Srsf4 Aif1 Tecr Mif
Tnni1 Snhg8 Psmc3 Nsfl1c Tmbim6 Crip2 Gnai2 Ifi27l2a Ccl8 Cdh15 Rplp2 Rbx1 Usp5 Ctsd Alox5ap Rpa1 H2-Aa Tcp1 Apoe Anp32b Oas1a Pf4 B4galt1 Ly6c1 Tmem106a
Lgals3bp Snrpe Gm11702 Rps9 Tkt Arpc3 Tbc1d10b Dnajc7 H2-Eb1 Txn1 Shisa5 H2-T23 Lrp1 Fcrl2 Tspan14 Dag1 Eno1b Ncapg2 Snrnp70 Ehd4 Efhd2 Ifitm2 Hrc Hdgf Rpl22
Rpsa Gpx1 Cd68 Arl6ip5 Tnnc1 F13a1 Psenen Cotl1 Lgals1 Pdlim4 Selenop Cd248 Ms4a7 C1qa Gltp Larp4b Lst1 Mcfd2 Ccl9 Nfkbia Ccl6 Tmsb4x Sf3a2 Man2b1 Rplp1
H2-K1 Acta1 Alpk3 Ndufs2 Rnf187 Hsp90ab1 Chrna1 Ly86 Npepl1 Reep5 Cyfip1 6430706D22Rik Dgkz Gm8225 Ly6a Cox7a2l Ifi30 Rpl23 Ctsz Cox14 Tnnt1 Snx17 Glmp Rab5c Pcna
Cyba Atp5f1a Cd52 Neat1 Serpine1 Fbl Snhg6 Apod Cct3 Cmip Polr2l Palld Lipa C1qb Daxx Arhgdib Prrc2a Midn Slc25a3 Cic Selenow Epn1 Ms4a6b Atp6ap1 Atp2a1
Rhog Cndp2 Rpl28 Ptpn1 Hmox1 Pebp1 Ifitm3 Itgb1bp2 Gal Mrc1 Abcg1 Grn Clic4 Egr1 Ckb Sh3bgrl3 Nt5dc3 Rps3 Cdkn1a Ubc Cfl1 Aldh1a2 Des Tgfb1 Pltp
Actb Aamp Cox4i1 Ndufs5 Arpc2 Pabpn1 Mcm2 Uba52 Sash1 Tcirg1 Ctsh Pgk1 Arl6ip1 Tmem176b Myod1 Tcl1b3 Samd4b Gstp1 Fermt3 Plac8 Eif3b Mfge8 Micos10 Tomm6 Mrfap1
U2af2 Casq2 Tmsb10 Tyrobp Mt2 Cst3 Rps29 Ctsa Pdpn Mymk Mt1 C3 Zfp36 Arln Dync1h1 Csf1r Oaz1 Mndal Rpl13a Unc93b1 Selplg Svbp Ifi205 Pias4 Lamp1
Rps6-ps4 Fus S100a4 Ap2s1 Trrap Irf7 Ptpn18

Down-regulated or lower (293):
Pdcd5, Sumo2, Serping1, Fstl1, Bgn, Col4a1, Eno3, Gm4076, Mrpl30, Psmb7, Dstn, Fibin, Aebp1, H19, Myh8, Myl1, Cald1, Apobec2, Cd9, Thbs2, Gm5805, Antxr1, Fn1, GM19420, Rbm3,
Cct2, Smpx, Emp1, Rgs5, Fhl1, Serpinf1, Rtn4, Csrp1, Cystm1, Cmya5, Gapdh, Hmgn2-ps1, Tmem165, Gm6402, Myh4, Ctnnb1, Arl1, Cdh11, Col5a2, Ctsc, Gm10335, Phldb2, Nid1, Tsc22d1, Sdhb,
Tnni2, Pgm2, Mylpf, Pkd2, Tnnt3, Rpl15, Morf4l1-ps1, Rack1, Ndufa8, Ppib, Etfa, Gng5, Mmp2, Dpt, Spp1, Fxyd1, Tceal8, Mef2c, Dlk1, Serpine2, Crip1, Plagl1, Lum, Cap1, Coxfa4,
Rpl27a, Dynll1, Rheb, Gpnmb, Ftl1, Islr, Atp5f1b, Ybx3, Col6a1, Col6a2, Psma2, Cycs, Col11a1, Ca3, Prg4, Ghitm, Mfap4, Rpl41, Col6a3, Rps7, Ndrg2, Ckm, Mfap2, Sulf2, Gm3150,
Col1a2, Mbnl1, Ptn, Hp, Rps15a, Mxra8, RAB1, Atp1b4, Myot, Sec23a, Fh1, Hacd1, Rpl11, Hebp1, Pdlim3, Slc25a4, Ccn4, Tpm1, H3f5, Laptm4b, Gpx8, Ldb3, Rbp1, Map1lc3a, Nme2,
Rps11, Saraf, Gm6788, Asb5, Sypl2, Rpl5, Uqcrfs1, Mtch1, Col5a1, Csde1, Mpc1, Rpl4, Tnmd, Kdelr3, Kctd12, Sln, Eif4a1, Col4a2, Aldoa, Cyc1, Ogn, Kdelr2, Ttn, Plod2, Fabp5,
H3f3a, Erh, Ccni, Padi2, Ssr3, Rps24, Rplp0, Tmod4, Snrnp27, Thbs1, Tagln, Csrp3, Mfap5, Ndufa6, LOC100503721, Fxyd5, Myadm, Col3a1, Vdac3, Actn3, Fap, Ccdc80, Myh2, Ckmt2, Rpl36a,
Ctsk, Cnbp, Selenom, Rpl7, Serpinh1, Scd1, Ostc, Pdia3, Lox, Gm10269, Mest, Atp5pb, Stard7, Myh1, Chchd10, Nedd4, Cnih1, Rpl35a, Selenof, H2ac23, Lyz2, Mb, Rpl39, Calm2, Laptm4a,
Sox11, Igfbp4, Loxl1, Ctsl, Ndufb5, Rps17, Ndufc1, Atp5f1e, Morf4l2, Sparc, Calu, LOC100048552, Sec61g, Oaf, 1200016E24RIK, Rpl24, Glo1, Thbs4, Calm1, Atp5me, Eef1a2, Psma4, Rcn3, Irs1, Fbn1,
Fkbp9, Ugp2, Pgam2, Sar1b, Vim, Cbfb, Dynlt1a, Pdha1, Cfl2, Gdpd3, Sec31a, Crtap, Myoz1, Pygm, Mgp, Fndc1, Igfbp7, Rac1, Actn2, Itm2a, Cfd, Igf1, Csrp2, Hcfc1r1, Tpm2,
Atp5mf, Casq1, Postn, Pnrc1, Ppic, Atp5pf, Atp5mc1, Septin7, Rabac1, Ero1a, Tnc, Anxa1, Col1a1, Ankrd2, Lmcd1, Tpm4, F2r, Tm4sf1, Atp5f1c, Rpl6, Sparcl1, Rps12, Rpl3, Pls3, Tgfb3,
S100a11, Serpina3n, Atp5po, Myl6, Pvalb, Igf2, Tnfrsf12a, Myh7, 1200015M12Rik, C1qtnf3, Atp5mk, Myl2, Adipoq, Col12a1, Col14a1, Rpl22l1, Myl9, Aspn

Gene set: Emd KO mouse GSE5304 sample 1202
Study: GSE5304
